# QARS1

Organism: Homo sapiens
Source: CM4AI KOLF21J CRISPRi Gene Perturbation Atlas, Harmonizome

Up-regulated genes (414):
ZNF829, IRX2, LRRC37A, ADAP2, DIO2, KLK4, CSAG3, CYP27A1, KATNB1, VPS13A, POLR1E, RPS15A, EIF4A1, ABCC10, BCAS1, PTPRE, ATG9A, OR56A1, ZDHHC13, DDX43, NEURL1, KDM3B, BTNL9, CLK4, CHRNB2,
CYP11A1, SLC7A7, FN3K, SULF2, PARP12, TMEM129, SH2D5, HERC6, SNX32, PIGV, CNTD1, VPS18, UBL4A, MMP23B, CDK15, DCPH1, PCDHA4, CBR3, TMX2, AGAP9, C2CD4C, TGM4, BCL6, SNX11, STX8,
RAE1, STAT5A, KLLN, KBTBD12, MYH3, NRIP3, CLVS1, GABRB1, SHISA7, FPGT, KIAA0319, SMPD3, TPGS1, ZNF7, CDKN2D, FAM171A2, AAGAB, CDC42EP2, CASP7, FERMT3, GRAMD2A, MEIS2, CHCHD3, PAMR1, AGFG1,
ZNF415, ZPBP, C16orf89, UBE2J2, FTCDNL1, ENTHD1, CHP2, ZNF449, GREM1, GFRA4, LGALS9, TNS4, TPI1, C1QL1, ST8SIA6, CCDC13, PON1, SCUBE1, CBLN1, ADAM29, ADGRB1, DNAH9, TEKT2, BPIFC, AGER,
RAB26, SYT13, MPDZ, NOA1, HSF2BP, CAPN6, IL17D, ENTPD3, KCNC1, GPR158, GC, TAFA1, TMC5, C11orf71, TMEM272, NPIPB2, FYB2, AIFM2, CTF1, SCNN1G, ZNF469, ANKRD61, CLEC4A, ZNF226, TGFB1I1,
MSANTD7, GCKR, GCNT7, SLC18A2, BARX1, TRPM2, TNNI3K, ZNF799, PDE1A, BRK1, ETFBKMT, NPIPA5, SEC14L4, LEMD1, ACRBP, EFNA2, MROH9, DNAI2, ADRA2B, FOXO3B, GNMT, BRICD5, NBPF20, THAP10, SMN2,
ZNF599, GJC3, KEL, BSN, ZNF674, ASTE1, ID1, NR1I3, TRIM3, TMEM276, API5, RHPN1, GTF2A2, ZNF804B, DACT1, TOMM40L, RHCE, ACP4, TIAL1, ZNF823, UAP1L1, SLC2A6, ALDH1L1, SPATA12, CBY3,
GFRA1, DPCD, ZSCAN16, PLA2G3, CFAP141, LDLRAD3, NDUFAF1, AGAP5, MOB4, EID2B, HLA-DQB1, FBXW12, RTN2, GIP, CBX7, F10, MVP, SLC25A5, PHOSPHO2, SLC67A1, SPINK8, SENP1, BMPER, MOXD1, ANXA9,
RPP14, AMOT, RAVER2, H2BC7, LRRC8E, TMPRSS5, SYT4, OTOA, RHOB, PDGFRB, SLC16A11, NAP1L1, HSD17B8, C1orf94, KCTD19, TLCD2, CCDC192, ZFX, SEMA6C, SCT, COA1, HHIP, ELF2, HDAC11, RTN1,
MALL, ICAM1, SYK, CHGB, TMIE, HERPUD1, TSPYL2, IPO5, ATP5F1D, CCNB3, CYREN, ACSL5, PAM, ALDOB, SPIB, TBC1D10A, APBB1IP, GSTT2B, ODAD2, USP26, MYH2, GNG3, SREBF1, TMEM53, TAP1,
SLC51A, NPIPB7, SULT6B1, GPRIN1, GEM, DCP2, WNK4, LIN7B, FILIP1, NBEAL2, CATSPER4, SLC26A3, GPRC5C, FURIN, OR52N2, EPAS1, FAM120AOS, H2BC12, NBPF15, CNTNAP1, TRAPPC2B, ITPRID2, IRAK3, RTBDN, SFXN1,
CAV3, OR2F1, FOXO4, STRA6, MARCHF9, SNCB, FAM43A, TGFBI, B3GNT4, DNAJB9, LTC4S, TENT5C, FA2H, CHST2, PLEKHH2, MGAT5, AMIGO2, ZNF792, SATL1, EID2, AQP7, C12orf57, MXRA8, RCAN1, AK8,
SLC16A13, BCAN, VIPR2, ALDH1A1, FBXO7, PITPNM2, CORO6, POLR2H, ACSF2, PLA2G15, VWA7, MC1R, SLC5A4, KCNK15, HSD17B6, ZNF214, ARB2A, PEX11B, TMEM25, LDB3, SLC45A3, SYAP1, LRRC38, LYL1, AUH,
ARL4D, HNRNPH2, NUDT12, PTGS1, RRP8, F9, TMBIM6, RIN2, ZNF343, FDFT1, FRRS1L, GJA5, DCP1B, RAP1GDS1, LAT, ADPRHL1, LRRC55, VWA2, C17orf100, PCBP3, TMEM265, SLC30A8, RNF152, SLC25A46, CEACAM19,
ACTMAP, DRC10, NAALAD2, FAM151B, TRIM32, ZNF250, CDAN1, SERPINI2, SEMA4F, MOK, ADAM32, NRARP, STAT6, ZNF585A, SV2B, COQ7, TEK, HSD17B14, SLC13A4, CPLX2, CCND3, COMMD8, KRT222, TFE3, USP48,
KBTBD4, UBE2A, CTSO, NME2, SLC37A4, ATP2A1, CD276, HSF5, MAP3K2, RETSAT, MAGEH1, ATP7A, SCARA3, HYKK, PAQR6, LTAP1, ATXN3, CEL, ISOC2, ZC2HC1B, SLC46A2, MUC19, OVCH2, TNXB, LNX1,
GGTA1, TRIM9, GREB1L, ERMARD, CABP1, MAP3K8, NKD2, C22orf15, ENTPD7, SPATA20, ZNF628, TBC1D26, FBXW9, IKBKE
